Set: BRD-A60245366_AS-601245_SKBR3_24_h_0.04_um
Species: Homo sapiens
Database: Harmonizome dataset LINCS L1000 CMAP Signatures of Differentially Expressed Genes for Small Molecules
Set type: small molecule perturbation
Association: gene-small molecule associations by differential expression of gene following small molecule perturbation
Measurement: gene expression by L1000 assay

Increased expression (32):
1060P11.3, ABHD6, AGL, AKR1C1, AKR1C2, AKR1C3, ALDH3A1, AQP3, CAPG, CES1, DDIT4, DIO2, EDN3, GNAS, HOPX, HPGD, HYOU1, KRT5, LYZ, MKNK1, PCNA, PCOLCE2, PLPP3, PRKCQ, RGS2,
SERPINF1, SLC1A3, SLC26A2, SOX11, TIPARP, TSKU, TSPAN13

Decreased expression (27):
- AGR2 (anterior gradient 2, protein disulphide isomerase family member)
- ANXA3 (annexin A3)
- BICC1 (BicC family RNA binding protein 1)
- BIRC3 (baculoviral IAP repeat containing 3)
- CD55 (CD55 molecule (Cromer blood group))
- CXCL1 (C-X-C motif chemokine ligand 1)
- CXCL8 (C-X-C motif chemokine ligand 8)
- CXCR4 (C-X-C motif chemokine receptor 4)
- DLK1 (delta like non-canonical Notch ligand 1)
- EPCAM (epithelial cell adhesion molecule)
- FAS (Fas cell surface death receptor)
- FMO1 (flavin containing dimethylaniline monoxygenase 1)
- GDF15 (growth differentiation factor 15)
- GSTM3 (glutathione S-transferase mu 3)
- HOXC6 (homeobox C6)
- KRT19 (keratin 19)
- MAFF (MAF bZIP transcription factor F)
- NCALD (neurocalcin delta)
- NT5E (5'-nucleotidase ecto)
- PEG10 (paternally expressed 10)
- PSPH (phosphoserine phosphatase)
- RBKS (ribokinase)
- SERPINA1 (serpin family A member 1)
- SGCE (sarcoglycan epsilon)
- SLC2A3 (solute carrier family 2 member 3)
- SLC6A14 (solute carrier family 6 member 14)
- SPP1 (secreted phosphoprotein 1)
